Set: BRD-K74447990_-666_MCF7_6.0_h_10.0_um
Species: Homo sapiens
Database: Harmonizome dataset LINCS L1000 CMAP Signatures of Differentially Expressed Genes for Small Molecules
Set type: small molecule perturbation
Association: gene-small molecule associations by differential expression of gene following small molecule perturbation
Measurement: gene expression by L1000 assay

Increased expression (40):
KCTD14, F2RL1, FBP1, RAP1GAP2, MTMR11, 1060P11.3, RSF1, SCG5, KCNS3, UVRAG, AAMDC, BLNK, PLEKHB1, S100A9, SLC1A4, S100A8, CPE, SULF1, RBP1, CD1E, ALCAM, FGL2, NAV2, PI3, ITM2C,
TOX3, CCL2, PAK1, VSNL1, SERPINA5, MFAP5, CLNS1A, ALG8, S100A7, GALNT6, CD200, PPP1R13B, CKAP4, IL6R, NARS2

Decreased expression (33):
ID1 JPT1 C1QA IGF2BP3 TMEM100 PHLDA1 FBN2 ALDH3A1 RHOBTB3 TTN ACSL1 KRT19 SLC16A3 SCD MGP MYBPC1 PKM DKK1 LOC100505650 HSPA1A PCNA SLN NEB CD24 IGFBP4
CITED2 NPDC1 TSPAN13 GABRP LHFPL6 UCHL1 LIMCH1 DUSP1
